Organism: Homo sapiens
Source: Harmonizome dataset CMAP Signatures of Differentially Expressed Genes for Small Molecules
Set type: small molecule perturbation
Association: gene-small molecule associations by differential expression of gene following small molecule perturbation
Measurement: gene expression by microarray

Increased expression (99):
- TPMT (thiopurine S-methyltransferase)
- PGBD5 (piggyBac transposable element derived 5)
- DNAJC6 (DnaJ heat shock protein family (Hsp40) member C6)
- PALLD (palladin, cytoskeletal associated protein)
- FKBP1B (FKBP prolyl isomerase 1B)
- SERPINI1 (serpin family I member 1)
- HEY1 (hes related family bHLH transcription factor with YRPW motif 1)
- WDR19 (WD repeat domain 19)
- FGFR1 (fibroblast growth factor receptor 1)
- MLF1 (myeloid leukemia factor 1)
- CD59 (CD59 molecule (CD59 blood group))
- RIMS3 (regulating synaptic membrane exocytosis 3)
- MTCL1 (microtubule crosslinking factor 1)
- ALDH8A1 (aldehyde dehydrogenase 8 family member A1)
- TRIM2 (tripartite motif containing 2)
- RUBCNL (rubicon like autophagy enhancer)
- PEX1 (peroxisomal biogenesis factor 1)
- H1-0 (H1.0 linker histone)
- SERPINE2 (serpin family E member 2)
- NEU1 (neuraminidase 1)
- ENO2 (enolase 2)
- EFNB2 (ephrin B2)
- MAN1A1 (mannosidase alpha class 1A member 1)
- CXADR (CXADR cell adhesion molecule)
- KIF5C (kinesin family member 5C)
- FGF9 (fibroblast growth factor 9)
- ZSWIM8 (zinc finger SWIM-type containing 8)
- PEX11A (peroxisomal biogenesis factor 11 alpha)
- POGLUT2 (protein O-glucosyltransferase 2)
- MYO6 (myosin VI)
- ARHGAP29 (Rho GTPase activating protein 29)
- CEP104 (centrosomal protein 104)
- APBB2 (amyloid beta precursor protein binding family B member 2)
- PDGFRL (platelet derived growth factor receptor like)
- TSC2 (TSC complex subunit 2)
- ARG2 (arginase 2)
- PKIG (cAMP-dependent protein kinase inhibitor gamma)
- PCLO (piccolo presynaptic cytomatrix protein)
- KIF3A (kinesin family member 3A)
- POU4F1 (POU class 4 homeobox 1)
- ASMTL (acetylserotonin O-methyltransferase like)
- AREG (amphiregulin)
- CSRP2 (cysteine and glycine rich protein 2)
- PARD6A (par-6 family cell polarity regulator alpha)
- MRNIP (MRN complex interacting protein)
- KIAA0040 (KIAA0040)
- AAMDC (adipogenesis associated Mth938 domain containing)
- STXBP1 (syntaxin binding protein 1)
- BLVRA (biliverdin reductase A)
- DIPK1A (divergent protein kinase domain 1A)
- MYH10 (myosin heavy chain 10)
- DSP (desmoplakin)
- PDE4DIP (phosphodiesterase 4D interacting protein)
- MARCKS (myristoylated alanine rich protein kinase C substrate)
- RPGRIP1L (RPGRIP1 like)
- TUBB2A (tubulin beta 2A class IIa)
- ZC2HC1A (zinc finger C2HC-type containing 1A)
- EFNA3 (ephrin A3)
- CHN2 (chimerin 2)
- BMERB1 (bMERB domain containing 1)
- GIPC1 (GIPC PDZ domain containing family member 1)
- CPNE3 (copine 3)
- LAMP3 (lysosome associated membrane protein 3)
- GCH1 (GTP cyclohydrolase 1)
- KIAA0513 (KIAA0513)
- SPSB3 (splA/ryanodine receptor domain and SOCS box containing 3)
- KCNS3 (potassium voltage-gated channel modifier subfamily S member 3)
- EFNA4 (ephrin A4)
- SLC17A7 (solute carrier family 17 member 7)
- GRK5 (G protein-coupled receptor kinase 5)
- ENAH (ENAH actin regulator)
- MPZL1 (myelin protein zero like 1)
- NCAM1 (neural cell adhesion molecule 1)
- STAT4 (signal transducer and activator of transcription 4)
- ARMC9 (armadillo repeat containing 9)
- F11R (F11 receptor)
- ITIH4 (inter-alpha-trypsin inhibitor heavy chain 4)
- TBC1D16 (TBC1 domain family member 16)
- CYRIA (CYFIP related Rac1 interactor A)
- PCYOX1 (prenylcysteine oxidase 1)
- POR (cytochrome p450 oxidoreductase)
- MYBL1 (MYB proto-oncogene like 1)
- PCDH9 (protocadherin 9)
- TPD52L1 (TPD52 like 1)
- MATCAP2 (microtubule associated tyrosine carboxypeptidase 2)
- LHX2 (LIM homeobox 2)
- DYRK3 (dual specificity tyrosine phosphorylation regulated kinase 3)
- SLC46A3 (solute carrier family 46 member 3)
- RETREG1 (reticulophagy regulator 1)
- EPAS1 (endothelial PAS domain protein 1)
- PLA2G12A (phospholipase A2 group XIIA)
- SCG5 (secretogranin V)
- TUFT1 (tuftelin 1)
- TSPAN13 (tetraspanin 13)
- CRISPLD2 (cysteine rich secretory protein LCCL domain containing 2)
- GLRX (glutaredoxin)
- PLS1 (plastin 1)
- SERPINB9 (serpin family B member 9)
- CPM (carboxypeptidase M)

Decreased expression (99):
- ADNP (activity dependent neuroprotector homeobox)
- STAR (steroidogenic acute regulatory protein)
- LANCL2 (LanC like glutathione S-transferase 2)
- LYL1 (LYL1 basic helix-loop-helix family member)
- SOX12 (SRY-box transcription factor 12)
- TLCD3A (TLC domain containing 3A)
- FGR (FGR proto-oncogene, Src family tyrosine kinase)
- ZNF804A (zinc finger protein 804A)
- JADE1 (jade family PHD finger 1)
- RHOH (ras homolog family member H)
- CD14 (CD14 molecule)
- TGM5 (transglutaminase 5)
- NFE2 (nuclear factor, erythroid 2)
- BDH1 (3-hydroxybutyrate dehydrogenase 1)
- RGS19 (regulator of G protein signaling 19)
- CCL4 (C-C motif chemokine ligand 4)
- DOK2 (docking protein 2)
- ITGAL (integrin subunit alpha L)
- IFNGR2 (interferon gamma receptor 2)
- CBFA2T3 (CBFA2/RUNX1 partner transcriptional co-repressor 3)
- ZMIZ1 (zinc finger MIZ-type containing 1)
- GRAMD1B (GRAM domain containing 1B)
- ATP8B4 (ATPase phospholipid transporting 8B4 (putative))
- RNF125 (ring finger protein 125)
- LAT2 (linker for activation of T cells family member 2)
- ANP32A-IT1 (ANP32A intronic transcript 1)
- SH2D3C (SH2 domain containing 3C)
- UCK2 (uridine-cytidine kinase 2)
- ZBED1 (zinc finger BED-type containing 1)
- ZEB2 (zinc finger E-box binding homeobox 2)
- GMIP (GEM interacting protein)
- ZNF787 (zinc finger protein 787)
- TET3 (tet methylcytosine dioxygenase 3)
- FCGR1A (Fc gamma receptor Ia)
- ANKRD55 (ankyrin repeat domain 55)
- SPI1 (Spi-1 proto-oncogene)
- PTPN7 (protein tyrosine phosphatase non-receptor type 7)
- CASD1 (CAS1 domain sialic acid O acetyltransferase 1)
- GPR18 (G protein-coupled receptor 18)
- CD69 (CD69 molecule)
- LAIR1 (leukocyte associated immunoglobulin like receptor 1)
- MOCOS (molybdenum cofactor sulfurase)
- CCR2 (C-C motif chemokine receptor 2)
- SLA (Src like adaptor)
- LTB (lymphotoxin beta)
- AGPAT3 (1-acylglycerol-3-phosphate O-acyltransferase 3)
- PLA2G7 (phospholipase A2 group VII)
- CUX2 (cut like homeobox 2)
- OAS1 (2'-5'-oligoadenylate synthetase 1)
- PTPN6 (protein tyrosine phosphatase non-receptor type 6)
- TRIB3 (tribbles pseudokinase 3)
- CLEC5A (C-type lectin domain containing 5A)
- NINJ2 (ninjurin 2)
- GFI1 (growth factor independent 1 transcriptional repressor)
- PLPPR3 (phospholipid phosphatase related 3)
- TOE1 (target of EGR1, exonuclease)
- SLC29A2 (solute carrier family 29 member 2)
- NSMAF (neutral sphingomyelinase activation associated factor)
- ZNF536 (zinc finger protein 536)
- P2RY2 (purinergic receptor P2Y2)
- APOBR (apolipoprotein B receptor)
- ERMAP (erythroblast membrane associated protein (Scianna blood group))
- TRPM2 (transient receptor potential cation channel subfamily M member 2)
- TASL (TLR adaptor interacting with endolysosomal SLC15A4)
- RCN1 (reticulocalbin 1)
- MYC (MYC proto-oncogene, bHLH transcription factor)
- SIGLEC9 (sialic acid binding Ig like lectin 9)
- MX1 (MX dynamin like GTPase 1)
- NFIC (nuclear factor I C)
- MX2 (MX dynamin like GTPase 2)
- ARRB1 (arrestin beta 1)
- YJU2 (YJU2 splicing factor homolog)
- CCL2 (C-C motif chemokine ligand 2)
- METTL8 (methyltransferase 8, tRNA N3-cytidine)
- FMNL1 (formin like 1)
- IL1R2 (interleukin 1 receptor type 2)
- FES (FES proto-oncogene, tyrosine kinase)
- EMG1 (EMG1 N1-specific pseudouridine methyltransferase)
- MDFIC (MyoD family inhibitor domain containing)
- ASPSCR1 (ASPSCR1 tether for SLC2A4, UBX domain containing)
- FOSL1 (FOS like 1, AP-1 transcription factor subunit)
- HERC6 (HECT and RLD domain containing E3 ubiquitin protein ligase family member 6)
- C3AR1 (complement C3a receptor 1)
- MS4A6A (membrane spanning 4-domains A6A)
- ZFP36L2 (ZFP36 like 2 zinc finger CCCH-type)
- AP5S1 (adaptor related protein complex 5 subunit sigma 1)
- NOD1 (nucleotide binding oligomerization domain containing 1)
- ARHGAP45 (Rho GTPase activating protein 45)
- CARD9 (caspase recruitment domain family member 9)
- EOGT (EGF domain specific O-linked N-acetylglucosamine transferase)
- FCGR1BP (Fc gamma receptor Ib, pseudogene)
- TMED1 (transmembrane p24 trafficking protein 1)
- TERT (telomerase reverse transcriptase)
- CCDC106 (coiled-coil domain containing 106)
- ZHX2 (zinc fingers and homeoboxes 2)
- TARP (TCR gamma alternate reading frame protein)
- WT1 (WT1 transcription factor)
- FGL2 (fibrinogen like 2)
- GTF2I (general transcription factor IIi)

Gene set: trichostatin A-6193
